# CPC004 HA1E 24H-amsacrine-10.0

Organism: Homo sapiens
Source: Enrichr library LINCS L1000 Chem Pert
Set type: genes differentially expressed after treatment with a drug or compound
Resource: https://clue.io/

Up-regulated or higher (197):
GALNT3, HDAC6, FHL5, ENDOU, FGFR2, FMO3, ARHGEF3, FBXO9, FAM53C, CHI3L1, DDX18, CDK4, CBLL1, HEMK1, ALG12, BRCA2, DDX31, DDB2, HNRNPH3, DPT, HTR2C, HSPH1, GYS1, RPS6KA1, DYRK2,
STAT3, RUVBL1, CHMP4A, DIPK2B, AGA, NREP, GGT1, KCND3, CACYBP, ZSCAN32, INF2, LEPR, STXBP1, AP2B1, GP9, STK10, FOXN3, NSUN5P1, LAMA2, ENC1, PRKD3, FOXC2, ATF1, DTL, GOLGA8A,
APMAP, ACOX1, ATXN10, ASH1L, HTR3A, ZNF813, ADAMTS7, LINC01565, PTPRF, ALDH1L1, SYTL2, ATG9A, TMEM50A, ASF1B, TGM1, ASGR2, ANXA11, OSBPL2, ATP5F1D, BMP7, CA4, EPRS1, OAT, TIMP3, SH3BP5,
GART, CAV2, PTK2B, ENPP1, P4HTM, CALU, BHLHE40, CCDC106, ITPR2, CDC14B, AIRIM, CDH3, ASB4, HEATR1, PRNP, BCLAF1, ACTG1, DICER1, IGKC, KDM5D, ARHGAP28, NOX4, CCL25, MAPRE3, CAPZA2,
NUP214, MELK, AHR, APOE, APOC4, HRC, DNASE1L2, ZNF816, ZWILCH, PMEPA1, OR2B2, LILRB3, AGO2, LIG3, ZWINT, GGTLC1, RTN3, CAV1, ARIH1, GTPBP8, HHLA1, PBX1, AP2S1, NTRK2, ARMC1,
APOOL, IGHM, CD58, ADRA1A, CDK13, NR1H2, ELAVL2, CCR9, LMO4, HRAS, LAP3, CAD, FOXL1, CRX, ACOT7, INVS, BDH2, HLTF, TAX1BP1, AVIL, ZNF814, INPP5D, ATXN2L, PRX, CDC25C,
ESR1, KHSRP, CFH, QPCTL, HNF4G, CAPG, GAA, HTR5A, HLA-DMA, DDIT4, C2CD3, ASB6, CDC14A, ABCA5, BSPRY, NSUN5, B4GALNT1, VPS35L, NUDT21, DGCR6L, CCNI, DERA, CHMP6, TFPI, GAS7,
CASP6, GDF10, GTF2H2B, ARL4A, PCCB, CCHCR1, ENTPD4, IL21R, UBQLN2, UBE2C, HECW1, MVB12B, HSP90B1, IL16, ADCYAP1, AMACR, DPM2, HLF, SMC1A, CBX3, EIF3K, AQP1

Down-regulated or lower (184):
GPATCH3 WASF3 H2BC5 BUB1 DKK3 XBP1 DENR REEP4 IDH3G CENPA CYP2D6 GTF2A1 NUS1P3 GPER1 ALDH6A1 ME2 HESX1 COL5A1 GAR1 CD47 WIPI1 COCH HBB FLAD1 AP3D1
CABP1 DBP COLGALT2 GRK3 CAPNS1 CIC PIGH CD7 C2CD2 BRD4 CNIH1 BID RPN1 EID1 EIF3M DNPH1 OXCT1 GTF2E2 CYP1A1 PIGB BABAM2 RADX BLOC1S1 CDH18 CTDSP1
MIR9-1HG DDR2 ARHGAP1 IPO9 EGFR SPDEF HAVCR1 ACRV1 ADO DIO3 CPNE6 SOX11 CDH2 CD164 NDUFAF5 RGS2 ARHGAP33 YJU2 MAPKAPK2 COPB2 FGF18 CHRNA4 GATD3 ATP5PB CD84
CCR4 THAP11 AMOT CDKN2D KLK13 CLEC7A RECK TEFM FDFT1 FTSJ1 PPARD DUSP26 HROB LSR CEBPB ASB8 STAT5B ANGEL2 GPR25 ATP5MJ ERAL1 DNAH3 ATP6V1D DAXX PPIG
ZC2HC1C ACSL5 TWF2 ATM ARHGEF40 CAPRIN1 CEND1 HMGCS1 ATP2A3 CDKL3 NOS2 GORASP2 EXT2 ELOC HNRNPL ASB1 CDKL5 IGFALS SPDL1 GFI1B DAAM2 DHX9 CTDP1 CDH4 AGXT
DEGS1 H2AZ2 KIFBP CDK2 ACTB CTNNA1 ETV6 SNX6 KDELR2 PIK3R3 EVA1B CFP PPIA TIMM17B HDGFL3 ASPH AKT1 IGF2R CALM1 CTAG2 CES3 BEND5 ACTR5 PDLIM1 ABCC8
CBFA2T2 NUP133 NFATC4 CTBS CACNB1 AICDA ARMC8 SHB GMIP CAPN6 BTN3A1 PDE4DIP BCLAF1 ADCY2 RETREG2 NOLC1 BAD PSME2 EFNB1 CD320 MYL9 CRYBB1 DTNA GABBR2 DUSP4
DNAJC9 CD86 EPB41L1 DDR1 ARHGDIB GATA3 ADAM18 EIF5A CD44
